Beta-Estradiol-0.3 mg/kg in Corn Oil-Rat-Liver-5d
Rattus norvegicus, Enrichr library DrugMatrix

Set type: genes differentially expressed in rat or human cells and tissues after a compound
Resource: https://ntp.niehs.nih.gov/drugmatrix/

Up-regulated or higher (294):
Clpp, Taldo1, Rnaset2, Iah1, Sdf2l1, Prdx4, Eif3h, Gda, Sult1e1, Psmb7, Col18a1, Ugt2b15, Azgp1, Baat, Fkbp11, Agxt2, Sec11a, Dhrs1, Zfp36l1, Erp29, Grpel1, Adprs, Fahd1, Psmd12, Cd302,
Ccs, Eef1b2, Apoa1, Mrps24, Prkd3, Mtarc1, Cnot2, Uqcrh, P4hb, Psmd3, Apoc1, Naxd, Naxe, Ppm1a, Nipsnap1, Hspa8, Ppp1r3c, Pold4, Tmem126a, Adi1, Crem, Bsg, Ugp2, Eif4a1, Mtor,
Rps19, Ran, Serpind1, Suclg1, Pemt, Sec22b, Arf5, Acadvl, Ubl4a, Sparc, C5h1orf210, Acad8, Gch1, Map3k12, G6pd, Igfbp3, Serpina3n, Alb, Isyna1, Proc, ARD1, Haao, Smpdl3a, Rpl32, Npm1,
Mgat2, Slc25a30, Mrpl16, Cideb, Nupr1, Uqcc2, Polr2i, Etfb, Acaa1b, Comt, Bach1, Ninj1, Sdc2, Nfe2l2, Ybx1, Manf, Gc, Atf3, Eci3, Rpl10a, Atp5mc1, Nptxr, G0s2, Pi4kb, Asgr2,
Mrps25, LOC120101643, Tst, Atp6v1c1, Psma1, Gnb1, Rpl39, Atp5po, Acp3, Acta2, Rpl29, Nr1h3, Gstm1, Gsta3, Trappc6a, Lias, Hsd17b10, Isg20l1, Ndufa10l1, Acp2, Ddx1, Apoa2, Cyb5a, Srsf5, Pgrmc1, Slc7a9,
Tbca, Tmbim6, Ppp4r3a, Id3, Rnf139, Gdi2, Abtb2, Cfi, Cyp2c22, Lcat, Atp5mf, Psmb3, Puf60, Cavin3, Nit1, Aox1, Mrpl10, Creg1, Sod2, Pts, Abhd14b, Rdh11, Tarbp2, Ppa1, Psmb4,
Pdia4, Arl1, Lrp11, Unc5a, Rps15, Ndufs2, Wfdc2, Nubp1, Adam10, Psmb10, Fuca1, Higd2a, Gadd45gip1, Cyp4f6, Rpl21, Hal, Msmo1, Lamp2, Tmem205, Isca2, Prodh1, Slc17a5, Ubqln1, Glyatl2, Cth,
Cmbl, Ctsc, Lsr, Slpi, Hikeshi, Gclm, Fgb, Slc16a1, Fth1, S100b, Tpsb2, Dnajc3, Mrpl32, HSD3B, Ctsh, Fabp7, Vapb, Dio1, Cyp2c6, C4bpa, Cyp3a23-3a1, Mrps35, Gemin6, Creld2, Vtn,
Cox7a2l, Copb2, Tor1a, Hand1, Psmd13, Pfdn5, Rps17, Usp3, Atp5f1c, Pth2r, Rps10, Map2k5, Klkb1, Abcb6, Trap1, Ndufb8, Pdk1, Sigmar1, Adra2b, Amfr, Cpn1, Hpn, Samm50, Msrb1, Serpina3m,
Desi2, Prdx1, Cyp3a18, Prph, Pxmp2, Grhpr, Polr2c, Atp5f1d, Ang, Ebpl, Tm4sf4, Vps29, Acsl4, Acsl1, Dusp11, Hhex, Rps5, Fkbp1a, Psmd6, Ciao2a, Kif2c, Slc22a1, Psmc4, Psma4, Emc6,
Mvd, Mat1a, UGT1A6, Slc27a2, Hspb3, Rpl35a, Mtch2, Abcb11, Cycs, Rps11, Rps6, Ypel3, Ppp1ca, Orm1, Cyp2a2, Fam162a, Mgmt, Mrps11, Gadd45a, Sar1b, Ctbs, Hoga1, Ephx1, Cpb2, Adora1,
Btg2, Rpl6, Ier2, Akr1a1, Gdf15, Hprt1, Dpf1, Mbl1, Adh4, Pdia3, Slc34a2, Socs2, Eif2s1, Rpsa, Abcc6, Pnrc1, Khk, Ces1e

Down-regulated or lower (306):
Mrpl15, Dcxr, Plpp3, Chmp5, Gbe1, Gnmt, Cisd1, Glul, Slc39a8, Rnf130, Acss2, Uba2, Hnrnpm, Atp5mc2, Tubb4b, C9, Sdcbp, Avpr1a, Tcp1, Adh1c, Snw1, Plbd2, Ugdh, Pcbp1, Slco2b1,
Mgat4b, Hrg, Diaph1, Srsf11, Pmpca, Urah, Nploc4, Rnase4, Ndufa3, Aldh3a2, Cxcl12, Clns1a, Adtrp, Mogs, Asgr1, Ldhal1, Kcna2, Dapk1, Tmed9, Cops4, Mpnd, Pttg1ip, Enpp1, Akr1c14, Gmfg,
S100a9, Vegfa, Dnpep, Fcgrt, Cops9, Psmc1, Snx5, Hsd17b6, Slc38a2, Egfr, Serping1, Trappc13, C1qa, Mrps7, Immt, Tuba1b, Hnrnpk, Tmem97, Sod1, Pnp, Apcs, Copa, Ltap1, Rpl12, Gstt3,
Selenof, RGD1561181, C3, Emc10, Popdc2, Shfl, Rbis, Mrps5, Gckr, Napa, Ankrd13c, Anxa1, Bri3, Esd, C1qc, Tyrobp, Pgrmc2, Pecr, Psma5, Ca5a, Gnpnat1, Mlycd, Icam1, C2, Ibsp,
Atp2b1, Ftcd, Pon2, Snx3, Pnpla2, Rack1, Spp2, Cox5a, Dstn, Slc22a18, Plpbp, Sdhd, Nedd4l, Acox1, Calm2, Erlin1, Hmg20b, Txn1, Cd74, Fcna, Pabir1, Qprt, Ap2m1, Rpl10, Stard10,
LOC366772, Atp1b1, Maob, Mrps33, Snrpel1, Canx, Slc6a13, Vrk3, Pccb, Cp, Hspe1, Pigr, Kmo, Vdac2, Cpa1, Atp5mc3, Ppif, Rnf10, Kank1, Sult2a1, Sult1a1, Tmem256, Tmem183a, Cltc, Nme2,
Ccl6, Itpa, Serp1, Gjb1, Cyp2e1, Sub1, Atp6ap2, Tspan12, Macroh2a1, Fads2, Hmga2, Rrp7a, Clk4, Papss2, Rbbp7, Stat3, Cdip1, Asic3, Hsd17b2, Atp5f1a, Aadac, Ddc, Cyp1a2, Acy1, Cdv3l1,
Cfap20, Wbp2, Ei24, Lsm5, Pgap6, Dhtkd1, Pgk1, Prg2, Nlgn2, Sptbn1, Tfrc, Cyp7a1, Serpina3c, Vps51, Urod, Alas2, Stt3b, Phb2, Hp, Apoa5, Gck, Lypla2, Rps8, C4bpb, Itih3,
Btbd1, Mgst1, Furin, Fads1, Tln1, Ephx2, SULT1C1, Prodh2, Fabp1, Mtarc2, Nipsnap3a, Xpo7, Cyp2f4, RGD1564906, Timm10, Ubl3, Pyroxd2, Aspg, Cfl1, Ehhadh, Hibadh, Ghdc, Slc25a20, Babam2, Hadh,
Upb1, Gpat4, C1qbp, Pgcka1, Zfand6, Cdc50a, Gk, Ctsf, Cdo1, Son, Apoe, Aldh6a1, Kdelr2, Cyp2c11, Alcam, Mgat3, As3mt, Pon1, Lman1, Cept1, Stac3, Ahcy, Hao2, Gamt, Itih4,
Tmem14c, Stk10, Mrps23, Otc, Med1, Ssx2ip, Tram1, Acadm, Glod5, Serpina11, Sypl1, Arap1, Plg, Capn15, Tacr1, Rpl23, Pex5, Ldha, Srd5a1, Ndufb10, Sert1, Pgam1, Dpys, Rida, Bckdhb,
Acox2, Faap24, Tars1, Alad, C17h6orf62-ps1, Pacc1, Chst10, Gsta2, Pah, Acaa2, Dusp3, Adora3, LOC120102456, Myh9, Rbp1, Dgat2, LOC100125365, Cyp51, Sdhb, St3gal6, Ivns1abp, Ebp, Notch2, Tmcc2, Fahd2a,
RGD1565157, Ece1, Ca3, Insig2, Serpina10, Bcap31
